Doxifluridine-1230 mg/kg in CMC-Rat-Bone marrow-3d
Rattus norvegicus, Enrichr library DrugMatrix

Set type: genes differentially expressed in rat or human cells and tissues after a compound
Resource: https://ntp.niehs.nih.gov/drugmatrix/

Up-regulated or higher (296):
Notch2, Notch1, Atg16l1, Ehd2, Shisa5, Ppp3ca, Psme4, Maf, Dgat2, Syt5, Mxd4, Son, St3gal6, Bri3, S100a16, Ccdc80, Usp3, Paqr6, Cdk9, Tgoln2, RT1-DMb, Zfp36l2, Sypl1, Lmbrd1, Septin9,
Fth1, Tmem134, Cotl1, Ilk, Adamts1, Txnip, Ehd1, Wdr83os, Cstb, Cnn2, Jchain, Dlc1, Rhog, Ugdh, Il4r, Acaa2, Atp1b1, Arrb2, Mfap5, Ctsf, Uhrf2, Ctla2a, Fcna, Ankrd13c, Cib1,
Mmp23, Col6a3, Mgp, Gsap, Ctss, Zfp36, Plod2, Ly86, Cdk11bl1, Rbpms2, LOC100910973, Fgf9, Abi3bp, Ccnd2, Myh11, Tprg1l, Pkn1, Pnpla2, Smap2, C1qa, Clk4, Eif5, Dgkd, Serf2, Cxcl12,
HIAT1, Alox5ap, Ldha, Metrnl, Npy, Tbca, Cdkn1a, Rpl32, Fcgr3a, Mgmt, Stat3, Nfe2l2, Rgs2, Kank1, Sft2d2, Sub1, Lgals3, Gpnmb, Cr1l, Cavin2, Atp6ap2, Lrp1, Fmnl1, Npc2, Vsir,
Per1, Fbln5, Hnrnpk, Fabp4, Ppp2cb, C2, Glul, Ppp1r14a, Orai1, Prr13, Vdac2, Akr1a1, Sirt7, Slc16a3, Arap1, Tyrobp, Ifngr1, Lsp1, Tln1, Ndufa5, Cavin3, Il1b, Park7, Rassf5, Tsc22d3,
Arhgef3, Smpd1, Pik3cd, Stk10, Sag, LOC494529, Fst, Septin4, Dyrk2, Tes, Pdlim1, Rarres2, Cggbp1, Lat, Zfp36l1, Fcgrt, Fcmr, Itm2c, Oas1k, Cfl1, Tmem176a, Txn1, Col6a1, Arf4, Emc10,
Klf9, LOC120101643, Sumo3, Fbxl5, Pnrc1, Ifrd1, Flna, Dync1li2, C1qb, Mmp9, Ece1, Gpsm3, S100a9, Gripap1, Mpnd, Ncoa1, Vcam1, Acsl4, Gpx8, Rab24, Trim35, Adgre5, Tsc22d4, Psme2, Chmp5,
Klf6, Tmem38a, Cebpd, Map4k2, Tagln2, Pacc1, F5, Tsen34, Dnpep, Fkbp1a, Skap2, Wdr1, Arhgap45, Pcolce, Cd74, Btg2, Myadm, Plcd1, Sparc, Wbp1l, Apoe, Plpp3, Rps15, LOC366772, Capg,
Dnase1l3, Ldhal1, Secisbp2l, Rab4b, Gpx3, Rilpl2, Sod2, Lypla2, C1qc, Cdh1, Hexa, Penk, Pttg1ip, Cd14, Cd40, Septin1, Selenow, Vegfa, Sparcl1, Cela1, Gmfg, Diaph1, Aif1, Gstp1, Col4a1,
Tnc, Psmb3, Slpi, Anpep, Acp5, Cbln2, Rab11a, RGD1561181, Fos, Coxfa4l3, Pan3, Clp1, Pglyrp1, Triobp, Ltap1, Tpm2, Gpihbp1, Sik1, Rcn3, Ubl3, Cdc42, Smim3, Tns1, Prex1, Anxa1,
Ogfrl1, Msrb1, Rasa3, Ostf1, S100a4, Ptpn6, Nme2, Sft2d1, Osbpl9, RT1-Da, Cnpy3, Id3, Fgl2, Ccl2, Jak3, Hip1r, Tmem50a, Fermt3, Ccl6, Ibsp, Sort1, Sdcbp, Lrg1, Col1a1, Ier2,
Nap1l4, Spop, Slco2b1, Eln, Gnb1, Slc40a1, Msl1, Hmox1, Arhgef18, Snx5, Id1, Plbd2, Tagln, Tmem43, Rhoc, Vwf, Wipf1, Cd37, Ppp1r18, Marcks, Zeb1

Down-regulated or lower (304):
Abcb10 Abcb6 Abtb1 Acta2 Adora3 Ahcy Akt2 Alad Alas2 Alox15 Anapc15 Anp32e Arf5 Arhgap11a Arl4a Asns Atad2 Atosb Atp1a2 Atp1b3 Atp5mc1 Atp5mc2 Atp6v0b B3GNT1 Baat
Babam2 Bach1 Banf1 Bcas2 Bloc1s2 Bnip3l Bola3 Bpgm C1qbp Ca2 Canx Capn15 Cbx5 Ccna2 Ccni Cd36 Cdc25b Cdc45 Cdca4 Cdca8 Cdip1 Cdk1 Cdkn2c Cdkn3 Cdr2
Cenpt Chst10 Cirsr Ckap5 Cks2 Cltc Cmtm7 Cnot8 Cnppd1 Copz1 Cox5a Cox7b Cpeb4 Creg1 Ctbp1 Cxxc5 Cyb5a Dapk1 Dazap1 Dctpp1 Dek Dennd5a Dhrs1 Dhrs11 Dlgap5
Dnajc9 Dnmt1 Dot1l Dstn Dut Eef1b2 Eef1e1 Eef1g Eif2s1 Eif4e2 Emb Emc6 Espl1 Ewsr1 Faap24 Fam111a Fam117a Fam120a Fam89b Fancd2 Fbl Fbxo7 Fcnb Fech Fem1b
Fen1 Fn3k Furin Gata1 Gclm Gda Ghdc Glod5 Gpcpd1 Gpsm2 Gsta2 Gusb Gypc H1f0 H2ax H2az2 Hal Haus4 Hbs1l Hemgn Hipk1 Hk1 Hmbs Hmga2 Hmgb1
Hmgb2 Hnrnpa1 Hnrnpf Hrg Hspa5 Ifit1 Ifrd2 Incenp Inhbe Isca1 Kcna2 Kcnn4 Kel Khk Kif15 Kifc1 Pnp Kmt5a Kntc1 Lbr Lig1 LOC120102456 LOC685548 Luc7l2 Lyar
Lyl1 Lyz2 Mcm4 Mcm5 Med1 Med25 Memo1 Mgat3 Mgst1 Minpp1 Mki67 Mkrn1 Mmp14 Mpp1 Mpst Mrpl28 Mrps12 Mrps5 Mthfd2 Mvd Mxd3 Mybl2 Ncapd2 Ncaph2 Ndufb8
Nedd4l Nfe2 Nkg7 Nlgn2 Npm1 Nptxr Nsun2 Nudt21 Nup210 Nxt1 Orm1 P4hb Pabir1 Papss1 Pcna Pecr Pgap6 Pgls Phb2 Pklr Plbd1 Plcl2 Pld2 Popdc2 Ppa1
Ppp1cc Ppp4r3a Prc1 Prdx2 Prf1 Prg2 Prph Psmc4 Psmd13 Pts Racgap1 Rack1 Rai14 Raly Ran Rapsn Rb1 Rbbp7 Rbm10 Rfc3 RGD1564906 Rmnd5a Rnf10 Rnpep Rnps1
Rpl10 Rpl10a Rpl12 Rpl29 Rpl39 Rpl6 Rps10 Rps17 Rps3a Rps5 Rps6 Rps7-ps20 Rpsa Rrm1 Rsad2 Sae1 Sars1 Scn4a Sdf2l1 Sec23b Selenbp1 Serbp1 Sert1 Sfpq Slc16a1
Slc2a8 Slc6a18 Smad5 Smco4 Smox Snrpb Snw1 Snx3 Sod1 Spc24 Spcs3 Srgn Srsf11 Srsf3 Srsf5 Stmn1 Stmp1 Supt16h Tacr1 Tardbp Tcf19 Tfrc Tmcc2 Tmed2 Tmem14c
Tmpo Top1 Tor1aip1 Tpm4 Trak2 Trim27 Trim28 Trir Tuba1b Tubb4b Tubb5 Ube2b Ubl4a Ubqln1 Ubqln4 Ucp2 Uqcrh Urod Usp7 Vps51 Wdr45 Xpo1 Xpo7 Ybx1 Ybx3
Ypel3 Ypel4 Zfand6 Zfhx4
